Set: BRD-K14711204_4-(4-hydroxy-2,6-dimethylheptan-4-yl)-N,N-diphenyl-1H-1,2,3-triazole-1-carboxamide_PC3_24.0_h_10.0_um
Species: Homo sapiens
Database: Harmonizome dataset LINCS L1000 CMAP Signatures of Differentially Expressed Genes for Small Molecules
Set type: small molecule perturbation
Association: gene-small molecule associations by differential expression of gene following small molecule perturbation
Measurement: gene expression by L1000 assay

Increased expression (28):
- ACKR3 (atypical chemokine receptor 3)
- AHNAK2 (AHNAK nucleoprotein 2)
- ATP6V1D (ATPase H+ transporting V1 subunit D)
- CA12 (carbonic anhydrase 12)
- CD24 (CD24 molecule)
- CHST15 (carbohydrate sulfotransferase 15)
- CLCA2 (chloride channel accessory 2)
- CRABP2 (cellular retinoic acid binding protein 2)
- DEFB1 (defensin beta 1)
- IL1RN (interleukin 1 receptor antagonist)
- KCNK1 (potassium two pore domain channel subfamily K member 1)
- KRT16 (keratin 16)
- KRT6B (keratin 6B)
- MMP1 (matrix metallopeptidase 1)
- PI3 (peptidase inhibitor 3)
- PLK2 (polo like kinase 2)
- PROM1 (prominin 1)
- RHCG (Rh family C glycoprotein)
- S100A12 (S100 calcium binding protein A12)
- S100A4 (S100 calcium binding protein A4)
- S100A8 (S100 calcium binding protein A8)
- SCAND1 (SCAN domain containing 1)
- SERPINA1 (serpin family A member 1)
- SFN (stratifin)
- SLC6A8 (solute carrier family 6 member 8)
- SLPI (secretory leukocyte peptidase inhibitor)
- SPRR1B (small proline rich protein 1B)
- ZNF185 (zinc finger protein 185 with LIM domain)

Decreased expression (11):
- CDK6 (cyclin dependent kinase 6)
- CEMIP (cell migration inducing hyaluronidase 1)
- CTTN (cortactin)
- DHRS2 (dehydrogenase/reductase 2)
- ELOVL5 (ELOVL fatty acid elongase 5)
- LAPTM4B (lysosomal protein transmembrane 4 beta)
- MXRA5 (matrix remodeling associated 5)
- NEAT1 (nuclear paraspeckle assembly transcript 1)
- NEDD9 (neural precursor cell expressed, developmentally down-regulated 9)
- SERPINA3 (serpin family A member 3)
- SFRP4 (secreted frizzled related protein 4)
